BRD-K79222491_2-morpholino-9-(thiophen-3-yl)-N-((5-(trifluoromethyl)-1H-benzo[d]imidazol-2-yl)methyl)-9H-purin-6-amine_HCC515_6.0_h_10.0_um
Homo sapiens, Harmonizome dataset LINCS L1000 CMAP Signatures of Differentially Expressed Genes for Small Molecules

Set type: small molecule perturbation
Association: gene-small molecule associations by differential expression of gene following small molecule perturbation
Measurement: gene expression by L1000 assay

Increased expression (87):
- ADGRL2 (adhesion G protein-coupled receptor L2)
- RARRES2 (retinoic acid receptor responder 2)
- SLC2A5 (solute carrier family 2 member 5)
- CXCL14 (C-X-C motif chemokine ligand 14)
- FHL1 (four and a half LIM domains 1)
- GNG11 (G protein subunit gamma 11)
- MPZL2 (myelin protein zero like 2)
- CXCL2 (C-X-C motif chemokine ligand 2)
- CD93 (CD93 molecule)
- CPE (carboxypeptidase E)
- MFAP5 (microfibril associated protein 5)
- EIF5A (eukaryotic translation initiation factor 5A)
- CRABP2 (cellular retinoic acid binding protein 2)
- FILIP1L (filamin A interacting protein 1 like)
- CEP15 (centrosomal protein 15)
- ROBO1 (roundabout guidance receptor 1)
- TMEM259 (transmembrane protein 259)
- CLIC5 (CLIC family member 5)
- FABP4 (fatty acid binding protein 4)
- CALD1 (caldesmon 1)
- ISG15 (ISG15 ubiquitin like modifier)
- SERINC3 (serine incorporator 3)
- PCK1 (phosphoenolpyruvate carboxykinase 1)
- G0S2 (G0/G1 switch 2)
- SERPINA3 (serpin family A member 3)
- POLR2E (RNA polymerase II, I and III subunit E)
- ZFP36L2 (ZFP36 like 2 zinc finger CCCH-type)
- PLAT (plasminogen activator, tissue type)
- INA (internexin neuronal intermediate filament protein alpha)
- RUBCNL (rubicon like autophagy enhancer)
- CHI3L1 (chitinase 3 like 1)
- PXDN (peroxidasin)
- THY1 (Thy-1 cell surface antigen)
- ALDH5A1 (aldehyde dehydrogenase 5 family member A1)
- GAS6 (growth arrest specific 6)
- CD52 (CD52 molecule)
- MME (membrane metalloendopeptidase)
- TIMP3 (TIMP metallopeptidase inhibitor 3)
- PLS3 (plastin 3)
- ISYNA1 (inositol-3-phosphate synthase 1)
- SOX11 (SRY-box transcription factor 11)
- SDC2 (syndecan 2)
- SERPINF1 (serpin family F member 1)
- FABP1 (fatty acid binding protein 1)
- SERPINA1 (serpin family A member 1)
- TCF4 (transcription factor 4)
- 1060P11.3
- OLFM4 (olfactomedin 4)
- SCG2 (secretogranin II)
- LRRC15 (leucine rich repeat containing 15)
- ENO1 (enolase 1)
- AKR1C2 (aldo-keto reductase family 1 member C2)
- COL11A1 (collagen type XI alpha 1 chain)
- FOS (Fos proto-oncogene, AP-1 transcription factor subunit)
- CRIP2 (cysteine rich protein 2)
- ADD3 (adducin 3)
- FGA (fibrinogen alpha chain)
- OTUB1 (OTU deubiquitinase, ubiquitin aldehyde binding 1)
- FLT1 (fms related receptor tyrosine kinase 1)
- GSN (gelsolin)
- ENPP2 (ectonucleotide pyrophosphatase/phosphodiesterase 2)
- ATP2A3 (ATPase sarcoplasmic/endoplasmic reticulum Ca2+ transporting 3)
- APOB (apolipoprotein B)
- RGS5 (regulator of G protein signaling 5)
- HLA-DQA1 (major histocompatibility complex, class II, DQ alpha 1)
- THBS1 (thrombospondin 1)
- SEPTIN2 (septin 2)
- CTSZ (cathepsin Z)
- AKR1C1 (aldo-keto reductase family 1 member C1)
- CLCA1 (chloride channel accessory 1)
- PF4 (platelet factor 4)
- TWIST1 (twist family bHLH transcription factor 1)
- HSPG2 (heparan sulfate proteoglycan 2)
- TUSC3 (tumor suppressor candidate 3)
- KRT20 (keratin 20)
- LGALS4 (galectin 4)
- ACKR3 (atypical chemokine receptor 3)
- XIST (X inactive specific transcript)
- MYO1B (myosin IB)
- PTP4A3 (protein tyrosine phosphatase 4A3)
- HPGD (15-hydroxyprostaglandin dehydrogenase)
- PLVAP (plasmalemma vesicle associated protein)
- FGG (fibrinogen gamma chain)
- PRKCI (protein kinase C iota)
- CDH1 (cadherin 1)
- BSG (basigin (Ok blood group))
- SULF1 (sulfatase 1)

Decreased expression (168):
ACBD3, ADNP, ADO, AFF1, ALDH1A1, ARF6, ARHGEF2, ARHGEF3, ARID4B, ARMCX6, ASXL2, AURKA, BIK, BLM, BLMH, BST2, CARMIL1, CCNA2, CCNF, CDC20, CDC25A, CDK7, CDKN1B, CHERP, CITED2,
CLPX, CNOT4, COG2, COIL, CRKL, CSTF1, DBF4, DDIT4, DKK1, DNAJB1, DNMBP, DNMT3B, DTL, DUSP4, DUSP5, DUSP6, DYRK1A, EIF4B, ENC1, FADD, FAM222B, FBXO11, FHL2, FOSL1, GDF15,
GEMIN4, GLDC, GOSR1, GPRC5A, GRWD1, GSPT2, GTPBP8, HSPA14, HSPA8, INPP1, IRS2, ISG20L2, JADE1, JADE2, JARID2, KDM2A, KEAP1, KIF14, KIF2C, KYNU, LDHB, LRIG1, LTF, MAFF, MCL1,
MED1, MID1IP1, MKI67, MRFAP1L1, MRPS30, MYC, NAV3, NCALD, NKX3-1, NOAZFP, NOP53, NOP56, NOTCH2, NOTCH2NLA, NPAT, NRN1, NTRK2, NUP62, NUP98, OBI1, PATZ1, PFKP, PIK3R4, PLK4, POLE2,
POLG2, PRC1, PROM1, PRPF4, PTGER4, RAB14, RAE1, RANBP2, RBM15, RGS2, RNF111, RNMT, RPL36AL, RPP38, RPS11, RRP1B, RUNX3, SACM1L, SACS, SART3, SAV1, SCAF8, SECISBP2L, SERPINB5, SETD5,
SLC19A2, SLC20A1, SLC7A1, SMURF2, SNAPC1, SON, SOX9, STIL, SUV39H1, TBC1D4, TCERG1, TCN1, TFF1, TFF3, TIMM9, TIPARP, TLE1, TNPO1, TOB2, TPX2, TRIM32, TSC22D1, TSC22D2, UAP1, UBAP2,
USP1, UTP3, VEZF1, WAC, WAPL, WDR82, WEE1, WIPF2, XBP1, YTHDF1, ZBTB18, ZBTB24, ZC3H4, ZCCHC2, ZCCHC8, ZNF189, ZNF22, ZNF451
